Gene list: SH2D1A
Species: Homo sapiens
Database: Harmonizome dataset LINCS L1000 CMAP CRISPR Knockout Consensus Signatures
Description: SH2 domain containing 1A. This gene encodes a protein that plays a major role in the bidirectional stimulation of T and B cells. This protein contains an SH2 domain and a short tail. It associates with the signaling lymphocyte-activation molecule, thereby acting as an inhibitor of this transmembrane protein by blocking the recruitment of the SH2-domain-containing signal-transduction molecule SHP-2 to its docking site. This protein can also bind to other related surface molecules that are expressed on activated T, B and NK cells, thereby modifying signal transduction pathways in these cells. Mutations in this gene cause lymphoproliferative syndrome X-linked type 1 or Duncan disease, a rare immunodeficiency characterized by extreme susceptibility to infection with Epstein-Barr virus, with symptoms including severe mononucleosis and malignant lymphoma. Multiple transcript variants encoding different isoforms have been found for this gene. [provided by RefSeq, Jul 2008] (NCBI Entrez Gene Database, 4068)
Link: https://ncbi.nlm.nih.gov/gene/4068
Set type: gene perturbation
Association: gene-gene associations by differential expression of gene A following perturbation of gene B
Measurement: gene expression by L1000 assay

Increased expression (250):
SCD, HBB, ARHGEF12, LYZ, DPYSL3, C7, ID1, COL5A2, PPARG, CADM1, TM9SF3, DAPK1, ITSN1, CXCL14, IGF1, LMO3, NPY1R, PRDX2, CEACAM5, MMD, NID1, COL6A1, ACAT2, PSAT1, SORBS1,
CFI, MECOM, XPO7, SRSF1, TFDP1, PNISR, F13A1, PTCH1, PRKDC, CFD, HEATR1, ANXA5, TSPAN13, TNS3, FCGRT, HELLS, NCAPD3, HNRNPA3, ADGRG6, ID4, MSLN, HPGD, SPARC, SELENOP, HOXB7,
ALOX5, RPS4Y1, SERPINA1, RPS6KA2, AKAP7, SNX11, COQ8A, SEPTIN10, DHCR24, FOXF1, GPATCH8, MDFIC, RGS5, VPS28, NETO2, RAPGEF5, VDAC1, SFTPC, ARL6IP1, CYRIA, CST3, FSTL1, GRK5, RNF38, SLC9A6,
ANKS1B, ASF1B, SHCBP1, ECM1, RAPGEF2, LSM5, PLTP, MS4A4A, ETS2, SLC43A3, LAMP5, DCHS1, HNRNPA2B1, BEX1, TMSB15A, FGFR1, ADCY3, INSIG1, CLIC5, ADIRF, HOXB6, GOLM1, PCMTD2, G0S2, HYOU1,
CD99, IFI44L, SCNN1A, COL6A2, MPZL2, TSPAN8, ASAP1, GRB14, PBX1, KIF14, EIF1AY, XRCC5, GPM6B, IL13RA2, CD93, DNAJA3, LRRC17, PDZD2, CASP2, APLP2, ADGRG2, LUC7L3, PALMD, TMEM176B, FCGR3B,
ASPH, MTHFD1, SEC14L1, CIT, DMD, FZD6, ABCA8, PSIP1, SLC25A37, NHS, LDB2, SMC2, FANCL, HSP90B1, NPY, MSANTD2, NSD2, EXO1, LARS1, C2CD5, POLA1, DOCK4, HGSNAT, CANX, CYP2B6,
FADS1, PLK1, MEN1, GRHPR, LCP1, TLR2, TNS1, SLC16A1, NCAPG2, SLC16A5, PAN2, IFI44, PTPRN2, NELL1, OAS1, CD163, ZBTB20, MERTK, MYH10, RASA4, PRSS3, PSD3, QKI, CTSE, NDNF,
HSD11B1, CD302, USP7, NEMP1, PLS3, OAS3, APOLD1, ALCAM, SYBU, UNC13B, CDK2, PCDH9, FEZ2, SPC25, FCGR2A, A2M, FMO2, RAB20, MSL1, NINL, CDCA4, CDC45, MARCO, ACSL5, DHFR,
FASN, NLGN4X, HSPA13, HERC5, RDX, TCIM, MX1, ACTB, PTK2, TMBIM6, MNDA, NUDT21, SEPTIN2, SLCO4A1, EEF1A2, KIF11, ECPAS, KDM5D, STT3A, CBX1, BRCA1, KIF18B, GAA, SRPRA, DPYSL2,
HILPDA, CDC42BPA, TIMELESS, NR2F1, PCSK5, ACSL1, KMT2A, ZC3H13, COLEC12, SLC19A1, SLCO2B1, ST3GAL6, FTO, ISOC1, RNASET2, INSR, ZNF589, IARS2, ABCC3, PUM2, SRP9, AURKB, PIP4K2B, MARF1, HNRNPH1

Decreased expression (249):
LCN2, KRT7, IKBKE, PLAAT4, POLG2, DSP, CXCL8, PEG10, GADD45A, TIMM22, FTH1, LTF, ZIC1, NUPR1, H1-2, POSTN, CRYAB, AKR7A2, CTSD, MSMB, GAPDH, AKR1C3, PROM1, IPO13, IGLL1,
CCL20, PLK2, KLHL24, DNMT3A, PPP1R15A, EFHD1, AMDHD2, DIPK1A, CD58, WASL, DEPTOR, HOXC10, CRABP2, TOX3, DLK1, NVL, CLDN4, ZNF91, IER5, PSMB9, RGCC, MYB, OSR2, ZC3H12A, PYCARD,
DUSP10, SOD2, RALA, BIK, TNFAIP3, NEU1, PIP, SLC38A1, EMX2, BBOX1, DCLK1, H2BC12, UBE2L6, SMURF2, AKR1C2, CFB, PTK2B, MYLIP, ZNF277, APOD, PBXIP1, MAP7, CLDN7, LGALS2, WTAP,
ARMCX1, SIX2, CSTA, MYCN, VASP, KRT15, PHLDA2, KRT19, HDAC9, GPER1, ZNF331, JUNB, SGCE, PLPPR1, ARL4A, CLDN8, CCNB1IP1, KRT14, OAT, DUSP2, SNAI2, CDC42, BEX4, MLF1, PITPNC1,
RGS16, SOX9, VAMP8, ITM2A, UXT, GABRP, GOLT1B, CITED2, FGB, NUAK1, RRAGC, ODC1, FAM117A, GYG1, AGO3, ENOPH1, ACAP1, KRT17, LITAF, ENC1, CHIC2, DDIT3, EHF, SCGB2A2, SCGB1D2,
CEMIP, TRIB2, STK26, SLC44A4, PMP22, MAB21L1, LYRM4, RORA, IFRD1, RSRC1, CD7, AKR1C1, CIB1, SERPINB2, S100A9, S100A14, CST6, EPCAM, HMOX1, YPEL5, HSPA1A, MBL2, DNAJC12, MMP7, SPART,
FCGBP, CCL5, SRPK2, KRT23, XIC, ADAMDEC1, CA12, KLF4, RNF167, CD79B, PEA15, CXCL1, PIK3CA, VAV3, HTRA1, EYA1, SIKE1, YRDC, DUSP14, KRAS, PRSS23, HSPA2, COL16A1, EVI2A, CLDN3,
GTPBP8, LBH, ATOX1, PTPRCAP, SCN3A, TES, RRAGD, MYH9, TNFSF10, ARHGAP22, MVP, GBA1LP, LSP1, ASS1, OLFM4, CYB5R1, MMP8, MYH3, CD38, AZGP1, SUGCT, BBC3, MAPK6, TNFRSF12A, GRB2,
DNAJB2, RTN2, CLCA4, PHYH, HPGDS, NPC2, ICAM2, ARMCX3, PTP4A1, GSR, CEACAM8, TRIP6, PXDC1, CAPN1, BTG1, LOC283683, MFAP5, CA8, CPSF4, H1-4, SCPEP1, EN1, EXT1, IRF1, NFIL3,
FAM110B, WDR41, CLCA1, INPP4B, TGFA, H2BC5, CXCR4, G6PD, BAMBI, CLGN, PXN, SF3B5, ETHE1, STAMBP, MAMLD1, TNFAIP8, RELB, ANKRD36, CRYM, BRD2, DGKZ, CLCA2, CERT1, CYP1B1
